Organism: Homo sapiens
Source: Harmonizome dataset Tahoe Therapeutics Tahoe 100M Perturbation Atlas
Set type: drug perturbation
Association: gene-drug perturbation associations by differential expression of gene following drug perturbation
Measurement: gene expression by RNA-seq

Increased expression (100):
- CTNNB1 (catenin beta 1)
- HYOU1 (hypoxia up-regulated 1)
- ANKRD11 (ankyrin repeat domain 11)
- HSP90AA1 (heat shock protein 90 alpha family class A member 1)
- HSP90B1 (heat shock protein 90 beta family member 1)
- MAML2 (mastermind like transcriptional coactivator 2)
- EHBP1 (EH domain binding protein 1)
- ASPH (aspartate beta-hydroxylase)
- TNKS (tankyrase)
- FNDC3B (fibronectin type III domain containing 3B)
- SPTBN1 (spectrin beta, non-erythrocytic 1)
- KMT2C (lysine methyltransferase 2C)
- ZNF292 (zinc finger protein 292)
- KMT2E (lysine methyltransferase 2E (inactive))
- ANLN (anillin, actin binding protein)
- OXR1 (oxidation resistance 1)
- AKAP9 (A-kinase anchoring protein 9)
- FAM13A (family with sequence similarity 13 member A)
- LUC7L3 (LUC7 like 3 pre-mRNA splicing factor)
- RBM39 (RNA binding motif protein 39)
- PIAS1 (protein inhibitor of activated STAT 1)
- RAD51B (RAD51 paralog B)
- DOCK5 (dedicator of cytokinesis 5)
- EXOC4 (exocyst complex component 4)
- MECOM (MDS1 and EVI1 complex locus)
- OGT (O-linked N-acetylglucosamine (GlcNAc) transferase)
- MBNL2 (muscleblind like splicing regulator 2)
- DST (dystonin)
- ARL6IP1 (ARL6 interacting reticulophagy regulator 1)
- PRELID2 (PRELI domain containing 2)
- SRRM2 (serine/arginine repetitive matrix 2)
- MINDY2 (MINDY lysine 48 deubiquitinase 2)
- NF1 (neurofibromin 1)
- SPATS2L (spermatogenesis associated serine rich 2 like)
- GFPT1 (glutamine--fructose-6-phosphate transaminase 1)
- DLG1 (discs large MAGUK scaffold protein 1)
- ARHGAP32 (Rho GTPase activating protein 32)
- ESRP1 (epithelial splicing regulatory protein 1)
- ARHGAP29 (Rho GTPase activating protein 29)
- RPS3 (ribosomal protein S3)
- CDK19 (cyclin dependent kinase 19)
- HKDC1 (hexokinase domain containing 1)
- ITCH (itchy E3 ubiquitin protein ligase)
- EIF2S2 (eukaryotic translation initiation factor 2 subunit beta)
- MED13 (mediator complex subunit 13)
- TNFRSF10B (TNF receptor superfamily member 10b)
- NFAT5 (nuclear factor of activated T cells 5)
- TAF15 (TATA-box binding protein associated factor 15)
- FRMD5 (FERM domain containing 5)
- CCNY (cyclin Y)
- PHF3 (PHD finger protein 3)
- NR6A1 (nuclear receptor subfamily 6 group A member 1)
- PPP6R3 (protein phosphatase 6 regulatory subunit 3)
- KDM3A (lysine demethylase 3A)
- SETD5 (SET domain containing 5)
- IMMP2L (inner mitochondrial membrane peptidase subunit 2)
- FNIP1 (folliculin interacting protein 1)
- ANKHD1 (ankyrin repeat and KH domain containing 1)
- LPP (LIM domain containing preferred translocation partner in lipoma)
- CAPN8 (calpain 8)
- MYOF (myoferlin)
- AKAP13 (A-kinase anchoring protein 13)
- TNRC6B (trinucleotide repeat containing adaptor 6B)
- THOC2 (THO complex subunit 2)
- SEC24D (SEC24 homolog D, COPII component)
- HSPA5 (heat shock protein family A (Hsp70) member 5)
- HMGB2 (high mobility group box 2)
- PPARG (peroxisome proliferator activated receptor gamma)
- FAT1 (FAT atypical cadherin 1)
- HERC4 (HECT and RLD domain containing E3 ubiquitin protein ligase 4)
- LRRTM4 (leucine rich repeat transmembrane neuronal 4)
- SSR1 (signal sequence receptor subunit 1)
- MEF2A (myocyte enhancer factor 2A)
- LRBA (LPS responsive beige-like anchor protein)
- MKLN1 (muskelin 1)
- ANP32B (acidic nuclear phosphoprotein 32 family member B)
- ATM (ATM serine/threonine kinase)
- TMCC1 (transmembrane and coiled-coil domain family 1)
- GPHN (gephyrin)
- SRSF11 (serine and arginine rich splicing factor 11)
- SH3KBP1 (SH3 domain containing kinase binding protein 1)
- JMJD1C (jumonji domain containing 1C)
- TNIK (TRAF2 and NCK interacting kinase)
- CEP57 (centrosomal protein 57)
- ZCCHC7 (zinc finger CCHC-type containing 7)
- PTMA (prothymosin alpha)
- SETD2 (SET domain containing 2, histone lysine methyltransferase)
- PDIA4 (protein disulfide isomerase family A member 4)
- MBNL1 (muscleblind like splicing regulator 1)
- TES (testin LIM domain protein)
- YEATS2 (YEATS domain containing 2)
- UACA (uveal autoantigen with coiled-coil domains and ankyrin repeats)
- KDM6A (lysine demethylase 6A)
- GOLGB1 (golgin B1)
- TMTC2 (transmembrane O-mannosyltransferase targeting cadherins 2)
- MTUS1 (microtubule associated scaffold protein 1)
- SSH2 (slingshot protein phosphatase 2)
- AVL9 (AVL9 cell migration associated)
- IGF2BP2 (insulin like growth factor 2 mRNA binding protein 2)
- RPL18 (ribosomal protein L18)

Decreased expression (100):
GAPDH, NPSR1, LOC112694756, POTEF, CEACAM6, AGR2, EIF1, FTH1, P4HB, PPDPF, RPS6, LYZ, ACTG1, KRT19, PGK1, S100A10, PABPC1, EMP1, UBC, MUC1, CLDN7, INSIG1, PRSS3, H1-0, VEGFA,
RBCK1, GPX2, KRT8, SCD, CEMIP, PPIB, RPL35A, JUP, EEF2, TMPRSS4, CLDN4, IFI27, MAP1LC3B, CYSTM1, ATP5F1B, RPL8, FOS, PKM, DEK, EGR1, SPINT2, TPM4, ACSL1, ITGA6, S100A9,
SNX9, S100P, RPS25, HSD17B12, ANXA11, HNRNPA1, TSPAN3, ANXA2, MDK, FASN, TM4SF1, YBX1, RPL34, APLP2, KRT18, ZFP36L2, RPS11, TMEM45B, RPS23, HLA-A, WDR45B, MGAT5, EIF4A2, TRAK1, SHB,
TMBIM1, TUBB4B, CHCHD2, CD55, LASP1, FOXQ1, TAPBP, LY6E, STAT3, MUC13, KRT7, CYB5R3, CDK2AP2, AZIN1, BAIAP2L1, EZR, C6orf132, WBP2, UBB, HLA-B, TOB1, IFITM1, ATF4, RLIM, ACTN4

Gene set: Ralimetinib dimesylate_KATO III
Ralimetinib dimesylate perturbation in KATO III cell line (Tahoe Therapeutics)
